# CPC013 ASC 24H-stock4s-72743-10.0

Organism: Homo sapiens
Source: Enrichr library LINCS L1000 Chem Pert
Set type: genes differentially expressed after treatment with a drug or compound
Resource: https://clue.io/

Up-regulated or higher (26):
ABI2, AOX1, ARHGAP35, AZGP1P1, CACNA1G, CAPZA2, CD47, CD86, CD8A, CDC40, CLCNKB, CRELD2, DNAI2, DNAJB2, EPB41L2, FOXO3, ITGB5, MYO1F, PAPPA2, PRDM2, PRPF4, RBMX, SYNE2, TCF12, TRAK2,
USP7

Down-regulated or lower (26):
- ATP2B1 (ATPase plasma membrane Ca2+ transporting 1)
- CYP51A1 (cytochrome P450 family 51 subfamily A member 1)
- BMS1 (BMS1 ribosome biogenesis factor)
- ZYX (zyxin)
- UTP14A (UTP14A small subunit processome component)
- CASP1 (caspase 1)
- ALMS1 (ALMS1 centrosome and basal body associated protein)
- CCDC15 (coiled-coil domain containing 15)
- HMOX2 (heme oxygenase 2)
- ZZEF1 (zinc finger ZZ-type and EF-hand domain containing 1)
- ZRSR2 (zinc finger CCCH-type, RNA binding motif and serine/arginine rich 2)
- DCAF11 (DDB1 and CUL4 associated factor 11)
- BCLAF1 (BCL2 associated transcription factor 1)
- DOCK6 (dedicator of cytokinesis 6)
- BCAP29 (B cell receptor associated protein 29)
- APMAP (adipocyte plasma membrane associated protein)
- HLA-DRA (major histocompatibility complex, class II, DR alpha)
- ZSCAN12 (zinc finger and SCAN domain containing 12)
- FMO2 (flavin containing dimethylaniline monoxygenase 2)
- AP3S2 (adaptor related protein complex 3 subunit sigma 2)
- CNMD (chondromodulin)
- CDC14B (cell division cycle 14B)
- TMEM230 (transmembrane protein 230)
- ENPP1 (ectonucleotide pyrophosphatase/phosphodiesterase 1)
- ADI1 (acireductone dioxygenase 1)
- ZSCAN16 (zinc finger and SCAN domain containing 16)
